CRCGN015_MCF10A_48H:J22
Homo sapiens, Harmonizome dataset Carcinogenome Chemical Perturbation Carcinogenicity Signatures

2,2',5,5'-tetrachlorobenzidine 100.97 um perturbation at 48 h in MCF10A (Carcinogenome)

Set type: small molecule perturbation
Association: gene-small molecule perturbation associations by differential expression of gene following small molecule perturbation
Measurement: gene expression by L1000 assay

Increased expression (1000):
WIF1, FBXL12, ZNF816, MYBL2, SHC3, DLK1, WDR46, ACAN, GPR162, PROZ, AK5, ZBTB22, RRP9, PLPPR4, FLOT1, ZNF671, COLEC10, BZW2, FCHO1, SALL2, SCN3A, LRRTM2, MPPED1, RBM15B, CCDC92,
CYP26A1, STIMATE, CADM1, MRPS18A, RNF25, ZNF253, PTGIR, CCDC86, PRR3, NHLH1, INHBC, SV2A, CYP2A6, LRRC15, MED9, ARRB2, ACVR2B, B3GAT1, ZNF74, BCL11A, PROP1, LYPD1, FZD1, OR10H3, SUSD4,
RIMBP2, PPFIA2, SGF29, ZNF629, HOXC5, MRM2, SCN3B, PSME3IP1, PIK3R5, KCNMB4, TNFSF8, TGFB3, CFHR3, HROB, GHR, PPP1R17, WDR62, CDT1, SARM1, MYO16, STXBP5L, RPUSD2, RELA, ARMCX5-GPRASP2, CEP72,
DAO, CYP2A7, F9, KIF26B, ARL4D, ISYNA1, EGF, MOCS1, THBS2, TFAP4, OR1D2, ST3GAL2, B4GALNT1, DPF1, NFKBIL1, ZNF668, NYX, EFR3B, PIK3CA, PAX1, CETN1, KIFC1, ASGR1, ARHGEF9, SEMA7A,
HINFP, NXPH4, CPLX3, SART1, ICAM5, FAH, PHKG2, HLX, TIMM22, NRGN, CHST4, IQSEC2, ANKRD46, GPRC5D, LIN37, AARS1, GABRB1, CRIPTO3, OTOR, LBP, RCL1, SCN4A, MYBL1, MMP15, USB1,
KIAA1614, TRAIP, ADAM30, TFDP2, TRPV5, ISOC2, GNL1, ZFTA, SLC6A1, GPATCH2L, ZNF507, KRT83, SLC8A2, HTR1E, CRMP1, PRSS16, PARD6A, GRM5, HS2ST1, LUZP4, ZNF197, ITIH1, KMO, ZNF93, PWWP3A,
ZBTB39, SYN1, GPR21, AIPL1, SERPINF2, BCL9, DCAF15, GINS1, SCN2A, PLGLB2, TIMP2, FPR3, SRCAP, NRSN2, STARD8, ZNF444, C8A, ZNF250, C8B, RBM4B, RHEX, INA, FGGY, TRAP1, DAGLA,
VPS33A, TAS2R4, RASA4B, IL4R, SDC2, TACO1, ZNF506, UPK1A, ZNF415, DUSP9, VRTN, GABRA4, PICK1, APOF, FLRT1, MAPK7, SIGLEC6, RUBCNL, CP, CBL, CCDC169-SOHLH2, KCNJ5, LGI2, SNAP91, NOPCHAP1,
ST6GALNAC5, CLEC5A, ITIH4, CAB39L, SH3GL3, RAG1, FKBP6, MIER2, ADAM21, VIPR1, STEEP1, WNT6, ZPBP, TBC1D17, RAPGEF3, CENPO, XRCC3, NTNG2, AURKB, GRIN2A, ZNF202, TEX15, KCNK10, TRIM13, ZIM2,
DNAAF3, ZNF768, MYO9B, GRK3, MADD, ZNF606, PCCA, ATAT1, ZBTB3, IL36A, ONECUT1, CNGA1, BAG6, RNF40, TRHDE, TMEM143, PDE1B, UNC5C, CNNM2, ADH1A, CIITA, TSSC4, TLN2, GSTM2, CAMKV,
DDX49, CCL7, SBDS, ZNF85, TRIM24, FTCD, CHRM2, RNF216, ST3GAL5, NRXN3, PYHIN1, ZSCAN26, C3AR1, CSNK2B, ZGPAT, SERPINA10, MEFV, NDST3, CHAC1, SERPINA5, GTF2H4, NRXN2, TBX4, RRH, MZB1,
PILRA, DNAJB5, S1PR2, TDO2, LMAN2L, SSTR2, CBFA2T3, CT55, ATG7, NFKBIE, PRKCE, ZNF205, ABCG4, DCX, COL11A2, SLC15A3, GRM6, ZKSCAN4, MRPL37, TDRD12, FABP6, FRS3, SCAI, TERT, UPK2,
GDAP1L1, REC8, PLG, KCNB1, PMFBP1, ZIM3, SPATA6L, RPAP1, MMP19, KDM8, CLDN8, ASCL3, PPM1E, KIF22, RUSC2, ABCC1, MAT1A, ATP6V1G2, DPH2, KANSL3, KCTD2, KCNJ1, LOC102724560, CELF3, SIRT6,
PALM, EYA3, FAM117A, COL1A2, ARID3B, CUX2, BRD9, PTCD1, SNPH, LY6G6F-LY6G6D, CALHM2, ZNF79, SLC38A2, MASP2, NINL, DOK5, ZNF175, MMP13, ATF7IP2, NHERF4, WRNIP1, RAD54B, EDC3, TWIST1, MEF2C,
TBKBP1, ADAM11, OPLAH, ZNF835, UMOD, SIGLEC9, IL23A, NMBR, TRAPPC14, CHST2, GTF2F1, APOBR, HMX1, OR1G1, HIRA, TAS2R13, SLC10A1, AMOT, ZNF559-ZNF177, ALK, RANBP3, CYP11B2, ASGR2, CLIP3, SULF1,
KIAA1549L, TNFRSF17, TSPOAP1, CACNA1B, ADRM1, CD1E, ACSM5, ELAVL4, CLDN14, ART4, HMGA1, OR1F1, FAM131B, BAMBI, UNC5B, ZNF34, WNT7B, SNX15, AMPH, DNAJC17, ZNF701, HNRNPC, PRH1-TAS2R14, TPRA1, NUDT11,
SAMSN1, CCNA1, PON1, TYW2, KCNV1, PLEKHA8, BACE1, SPIN2A, HAP1, NALF2, TFPT, FRY, ZBTB44, MPP2, BARX1, HPR, POU6F1, HSD17B6, BUB1B, CDC25A, VAC14, GABRA3, SORCS3, FETUB, FSCN3,
EPHB6, CHRNA3, NHEJ1, CIC, NPR1, TENT4A, TSHB, ST7L, CLBA1, TUBA8, LHX2, ZC4H2, RAD54L2, SNAP29, CRYBA4, DSCC1, NEUROD1, BTBD8, JCAD, PKDREJ, KCNA5, SPAG4, SPON1, AUTS2, ZNF350,
E2F4, NPTX1, GRPR, EXOSC4, ZFPM2, RPL39L, TRPV6, TAS2R16, CD1B, PCDHA9, SKI, SHCBP1L, TBX6, IL1B, FEV, KIAA0319, TRMT61A, ARHGAP33, VTN, CCDC71, ZNF385D, GABRQ, ZNHIT2, CSF1, MC5R,
NALF1, SYN2, NIF3L1, LAIR1, GNA14, RAPGEF1, PMCH, GNB3, GFRA4, DCC, IRF9, GRM7, PEX5L, CNOT3, WNT5B, CHD6, SLC38A7, OGFR, FST, HAO1, ARL4C, NIPSNAP3B, GAL3ST4, NPTX2, NLRP3,
PRR36, SLC12A9, SLC17A7, ZNF358, KCNQ2, TMEM39B, SLC35C1, ASRGL1, RFPL3, CNMD, POU5F1, STMN4, TMEM8B, CAPN9, FBXO17, CD300C, RNF208, FGF23, KNG1, IFFO1, AJAP1, ZNF500, RGS17, VAV1, WDR4,
TRPA1, CLDN6, TRIB1, PIP5K1C, SHISAL1, HTR6, SOX2, EXD3, ANGPTL3, DOHH, SLC27A6, RTF2, CAMTA2, SPTBN5, CLDN10, KIAA0408, NANOS3, UNC13A, GLDC, BGLAP, CHD9NB, DRD5, DCP1A, ZNF257, NTHL1,
ACAD10, STON1-GTF2A1L, THAP7, CYP4F11, IHH, KIF25, FRMPD4, TIMM50, ARPIN-AP3S2, GRIN2B, ACRV1, ZNF107, DOK1, AMN, ANGPTL2, IKZF2, EFNB3, TEDC2, PARP11, RTL10, SLC38A4, ACVR1, ETV6, ZNF804A, GNB1L,
ZKSCAN3, FARP1, DCLRE1B, ICAM1, CTXND1, MYH4, KIR2DL4, TAF6L, TPSD1, OR10J1, EPS15L1, HOXA3, SOX5, CES3, E2F1, PPP2R3B, ACTL6B, LRRN2, SLC5A2, BRAF, RPGRIP1L, WASF3, HSF1, GSE1, INHBE,
EHMT2, KATNA1, CDIP1, CLEC4M, PRRC2A, TMEM151B, PTPRT, GID4, TMEM158, NANOS1, CCDC87, MMP24, KATNIP, PRKAR1B, CES1, TNR, CCR2, ACR, SLC28A3, PCDHB8, CD101, SLC22A17, SEMA5A, JMJD4, SZT2,
SLC1A4, HPN, GIT1, PRDM14, NCAM2, ZNF26, PSKH1, GPER1, CDH20, MUC16, ALKBH4, TH, SOCS4, KCND2, SCN8A, DGKG, POLR2C, CEND1, DGCR6L, ZNF35, ANKRD44, ATP8B2, BRS3, DUSP28, SLC22A1,
NTSR1, ARHGAP44, C4BPA, ZNF324, PCDHGA10, CBLN1, CAMK2A, SLC24A4, IL1RAPL2, GPR132, OGFOD2, GNG13, ADAT1, TRPV2, MLLT3, PMS2, HAUS7, TAAR2, RAB43, B3GALT2, CACNG2, CA5B, SOCS2, GDAP2, SLC30A4,
PGLYRP4, MROH7, SEMA6B, CNPY3, FKBPL, CD4, RAB15, FAM153A, CEP70, ZNF787, GPR15, ERBB4, PGAP1, RPAP2, CACNA1G, CLCNKB, AFAP1, ZNF135, CPTP, C5AR2, NDOR1, SNTG1, TAF5L, DNAH7, CD2BP2,
OR5I1, SYNGR1, ARHGAP22, RASL11B, NEIL3, GPR176, WIZ, SLC22A14, MAPK12, SLC1A6, TRIM39-RPP21, HDAC9, FGF21, DFFB, KIR2DS4, SGPP2, SLC7A10, NUP85, SLC18A1, C8G, PHOX2A, TRANK1, ST8SIA5, PTGS2, CACNA1C,
CCP110, SERPINA6, CEP41, AANAT, VTCN1, GJA8, RING1, BRME1, DKK3, SLC5A7, CACNB3, ZNF239, ABI2, POLR3C, TMEM121, DLGAP2, ADCYAP1R1, FTSJ3, MEA1, ARMCX4, DHODH, RLN2, FMNL1, CCDC9, CAND2,
ITM2C, AFM, RTL8A, ST6GAL1, GHRH, GPALPP1, CRELD1, CYP7B1, SOX3, TNFRSF13B, NFE2L3, PGPEP1, TMEM35A, SERPIND1, DNAH6, TCP11, CYSLTR2, SPINT4, ZNF688, MASP1, TNFRSF11B, PDGFRA, MRM1, POMC, OR12D3,
OR3A3, IFNW1, ARHGAP35, RARG, ARID5B, ELMO1, SLC39A7, GUCY1A2, CAMK1, HCFC1, MED22, SAYSD1, ZSCAN9, PLEKHO1, PID1, SLITRK2, VCY1B, PPP1R13B, PFKFB1, MS4A5, ADAP1, UBFD1, BICRA, SYP, CA10,
ZNF304, PPFIA3, PDE9A, DENND2A, PRDM1, CFHR2, ZDHHC4, KAT6A, ZNF710, SHOX, GSTT4, CHST1, GPLD1, SLC28A1, KIF17, SDK2, EMX1, ZNF287, THRB, PTCRA, KIF15, IP6K1, KCNK2, ESS2, ZIC3,
AMT, TNFAIP8L2-SCNM1, PPP1R3C, SLC30A3, KCNN1, MIMS2, NT5DC2, PTGER2, APOBEC3G, PGBD5, PIAS4, PLEKHO2, KCNK12, ULBP1, CD80, P2RY6, CALB2, TAAR5, SMIM41, TACR2, JRKL, GCNT4, ZSCAN2, ADCYAP1, ADAM22,
CEACAM4, MAGI2, TEK, VPS11, LDOC1, KIR3DL1, PHF13, ALKBH1, MAP3K20, TBX5, PDE4A, CYP2A13, HPCAL4, AMBP, ZNF696, ANKRD34C, USP27X, GTPBP3, AKAP3, ASIC2, FGF5, GPR63, AGK, ACVR2A, COL9A1,
ARID3A, SAMD14, EFCAB6, LOC102725023, FOXH1, GJB4, TJAP1, GAGE8, ARHGEF18, SNX27, METTL2A, CANT1, TBX2, NNAT, SUGP1, SLC6A5, PTPRN, PLPPR1, ADGRL1, GNAT2, CNKSR3, DRD2, TRIM49D2, CPNE2, PIGL,
ALX3, RNF2, PBX2, PAX8, SHANK1, NKAIN1, PLXNB2, TGM5, CRYGB, SPATA7, GUCY1B1, CRABP1, HHLA1, TGIF2, LHX3, RNASE6, APCS, ZMIZ1, CEP162, SMIM40, CHN1, ADGRD2, CINP, G6PC2, CIBAR1,
ALDH8A1, DDX19B, CAMK1D, RAPGEF4, PXMP4, FGD2, RPS6KA6, ACTL8, TPST2, KIR3DL3, SLC11A1, ZNF154, BDKRB1, MAMLD1, ITIH3, GPC1, ZNF141, BEST2, FSTL4, GRK1, FCAR, TAB1, BAHD1, THAP10, ZNF667,
NOL3, PARP16, PTP4A3, REEP2, TRMT2A, IL25, CEP131, UPB1, MBL2, ARAP1, KRT32, ST18, CAMK4, OLFML3, RCBTB2, ZNF3, ATRNL1, PRSS23, PCLO, THSD4, MAGEL2, FSHB, KCNIP1, INSL5, CHST8,
WT1, SLC9A3, TTPA, LIN28A, SAMD4B, PTGDR2, SIX6, KALRN, STYXL1, CD38, RADX, CNPY3-GNMT, TEX11, MOGAT3, SNAPC2, SLC6A12, PRMT7, RFX3, TAF1C, LLGL1, EGFL6, FGF3, NGF, TSHZ2, ORAI2

Decreased expression (1000):
WDR11, CDPF1, TMEM50A, MT2A, KRT14, HSPB1, BAG3, TARBP1, UFM1, ANXA3, S100A8, GTPBP8, PLK2, FABP5, SLC25A46, ACOT9, CDK7, MSMO1, OAT, IARS2, CNDP2, CREG1, TM9SF2, AKR7A2, YME1L1,
KHDC4, KCNK1, SHOC2, RGS2, CD58, LRP10, IL18, STAMBP, STOM, IMPA1, ZBTB11, HSPA1A, RBBP7, CASP7, ZDHHC6, HACD2, SPRR1B, MYC, ARPP19, ODAM, PCNA, VDAC1, CLTC, XPNPEP1, FAM53C,
NOLC1, DSG2, VPS4B, ITGB6, TUBB6, SKIC3, JPT1, MPZL1, ELOVL6, LDHD, JTB, SLC22A5, MEX3C, ADO, MTMR6, PPIC, TRAPPC3, AKT1, ARL6IP5, SKP1, DDHD2, FASTKD5, CAPZB, PIK3R4, SLC39A6,
CAMLG, ST6GALNAC2, NRBF2, TIMM9, MICA, EPRS1, PIGG, NEK7, SLC25A3, KRT17, FHL2, S100A2, UROS, IDI1, SNX24, ANKRD10, SOCS6, ATP6V1G1, TBC1D3G, KRT6A, LIMA1, BZW1, NDUFB1, PMF1-BGLAP, ORMDL2,
ADRB2, G3BP2, TMCO1, ABI1, KRT10, FKBP3, KBTBD11, GFUS, PDZD8, ADI1, UBA3, TOR1AIP1, YRDC, TGFBR2, MCUR1, RNPEP, HEATR1, KRT6B, ARFIP2, TSPO, RIOK3, ATP5IF1, ABCE1, PPP2CA, GTF2A2,
YWHAQ, P4HA2, SACM1L, COL17A1, DHRS7, PAQR6, NIT2, IKZF5, ARGLU1, SERPINB1, ATP13A2, ANXA7, CTSC, PRPS2, GAPVD1, AHCTF1, LARS1, RPL17-C18orf32, ITPRID2, NNT, PDCD6IP, RBFA, CLK4, TCERG1, ALDH9A1,
DNAJC10, DDX5, UBE2A, ASAH1, FSTL3, UGCG, HPS5, ZBTB35, PPP2R2A, KIF14, TRIM37, KIAA0232, LRBA, ARL5A, PIGH, TMBIM4, COX5A, AVPI1, SKIC2, PARP4, EFNB2, S100A14, ENOPH1, TOR1AIP2, INPP4B,
PEBP1, ATP1B3, PYGL, TM7SF3, MAP1LC3B, HNRNPDL, TOM1L1, PPIP5K2, KRT81, APPL2, SLC35D2, AKIRIN1, LANCL1, MIA, YTHDF2, LRPAP1, SMAD2, LOC124907782, CLIC4, LSM1, ATP5F1A, ATG9A, PGM1, LINC02762, USP8,
RRAGC, KIF5B, DYNLT3, SLC19A2, HNRNPR, SLC41A3, KRT16, LAMC2, PIK3C2A, MUL1, LANCL2, GMDS, REXO2, PPP6C, TMSB4X, SLC35F2, TBCA, MRPS15, BECN1, GGNBP2, PALLD, H2AZ1, CLTB, QDPR, MGST3,
UQCR10, PSMG1, RSRP1, HEXIM1, GCNT1, PTGES, SLC35A5, HSD17B7, IARS1, HADHA, DCK, BLVRA, ACBD3, ACTR10, TJP1, KCTD3, AFG3L2, SUCO, CMPK1, RFK, LSM8, EAPP, SEC23IP, REEP5, HAUS4,
TMEM267, ACTG1, TSNAX, TMOD3, VAMP8, DUSP14, TSPAN14, RAI1, ATMIN, MCAM, SERBP1, FAM20B, SMPDL3A, XPO1, UBE3C, COPB1, GYG1, HSPA4L, TNFRSF10B, EEIG1, LIPG, RLF, GZMK, TRAPPC8, ZNF106,
ZNF185, NDUFA3, PPA2, RTRAF, RABGGTB, ASXL2, TMED3, KDSR, EGFR, HINT1, MICU2, MRPL33, CDA, MARCHF7, SRSF2, TMEM168, SNRPG, SDHB, RABAC1, SLC25A36, RAB4A, NEMF, ARPC5L, CSTA, ANAPC5,
ALDH18A1, FGFBP1, UCK2, HNRNPF, STAP2, CLN5, HDAC1, GOLGA4, ADNP2, ATP6V0E1, WSB2, RAB7A, BTBD1, SLC27A2, CSK, LTBR, CDC123, AKAP10, MYCBP, BMAL1, CCDC6, CASC3, TIMM13, CHPT1, DNAJC9,
RPL36AL, HDAC2, TARS1, SEMA3B, IGFBP6, GYS1, RBM25, BUB3, TM4SF1, NFKBIA, S100A3, USP14, SEC23A, POP5, CHD1, NCK1, SACS, SH3D19, SEC24A, ARID4B, ETNK1, ZC3H7A, BCAP29, CLINT1, STX16,
RCOR3, NARS1, RPS6KA1, WDR43, COMMD3-BMI1, CLIP4, PRDX1, IFRD2, NEK9, SLC46A3, SLC44A4, LAMTOR3, PRKAG1, S100A9, DSG3, NHP2, TOMM70, ARHGAP12, MBNL2, EIF3I, MAK16, LXN, IMPA2, ZMPSTE24, SOAT1,
TMA7, UAP1, ZC3H15, BCL7B, ACY1, SLC16A4, EDF1, UQCR11, JMJD1C, CXCL1, MAPK9, YTHDF3, SERPINB3, RETSAT, SESN1, SDR39U1, EFEMP1, CAVIN2, CMC2, LOC102724428, RBBP4, OGFRL1, SLIRP, BHLHE40, MSN,
KCTD9, NDUFS5, PHC2, OSBP2, NUP54, PM20D1, ANP32B, BCLAF1, SKIC8, CHUK, SMYD2, LYPLA1, ATP5ME, C1GALT1, COX7C, TDG, DHX15, HARS1, BST2, BTN3A2, DYSF, UBE2M, AGMAT, NPC1, CAP1,
ISCA1, EIF4EBP3, TBC1D4, RAB9A, NEDD8, CXCL13, ABCB7, TSPAN1, SYNGAP1, ACSL3, ARPC5, MTPAP, CALU, VPS28, SNX6, MGST2, PITRM1, COX17, MOAP1, PCDHB11, ATOX1, TMEM9B, CCDC59, LGR4, SELENOW,
EIF4B, PLAC8, RLIG1, ISCU, NUDT18, STK25, UTP20, SUCLG2, KPNA2, GNG10, TXNDC9, SPRR1A, CCNI, GRSF1, PLP1, MRPS16, TNFSF10, IDE, ITGAE, BBIP1, PARP1, GCNT3, GALNT1, PRPF39, PRMT3,
STEAP4, MRPS30, VAT1, TSPAN3, ANKRD17, PLAGL1, LOC127933115, F2RL1, TRPC4AP, RSAD1, SIAH2, ZNF226, ULBP2, TSPAN13, ZMYND11, ABHD5, RAB11FIP1, MTR, URM1, WASHC4, ITGA6, SLC6A14, OXCT1, NME2, GTF2H1,
VCPKMT, TNPO1, USP22, GOLGA8A, IFNGR1, ACTN1, ENTPD4, TMED7, XPOT, METTL17, BIRC2, PMP2, SLC6A15, PDK4, BICD2, LUC7L3, CLDND1, CLPX, IPO7, PRG2, PLA1A, NUP58, SET, CD46, PALS1,
RHOB, SCRIB, LGALS3BP, TRIOBP, CLCA2, GOLT1B, RXYLT1, LAMTOR2, RPL36, GDI2, UBAP1, RCOR1, ABCA7, DDX42, DDTL, AK2, KPNA3, RPS6KB1, WDR1, IBTK, EYA4, TMEM184C, STXBP2, PYROXD1, TWF1,
RARRES1, FNBP4, GNB1, LAMB1, YIF1A, LOC124905557, DNM1L, TENT5A, AMDHD2, PRPF18, MEMO1, ASDURF, DCAF6, SPTLC1, WAC, HSP90AA1, NHERF1, UIMC1, CYP51A1, PJA2, REEP4, MST1R, EIF4E, SMIM10L1, TOMM20,
POLR1A, SIGMAR1, GOLGA6L9, WWTR1, PDCD4, MVP, TXLNA, CLCN3, FSTL1, TIPARP, PUF60, CAVIN3, LMAN1, TFF1, RHOA, ETF1, STUB1, TCN1, PLEKHA1, CNIH1, MPC2, ZNF587, CRK, SERPINB6, SOX15,
SPX, UQCRH, CPNE3, PITX1, SLK, PPID, RPS27L, WDR37, ELOF1, CD59, DNAJC1, ACSF2, SRSF3, RNASE7, NCOA4, VAMP3, IDH3A, APOBEC1, PINK1, COTL1, PLCB3, DAZAP2, CBR3, EXOC5, ADIPOR1,
P2RY13, LY75-CD302, DHX29, GPR87, ATP5MC1, PRKAR1A, MAP7D1, SNRPA1, NPC2, ANAPC1, YY1AP1, CCDC186, DCBLD2, PRKAA1, CLIP1, BCAR3, OLFM4, CSNK1G3, SLTM, SRRM1, SUMF2, BTBD3, COMMD3, SUPT16H, CCNG2,
COX7B, MAP7, CAPRIN1, TFCP2L1, SAR1B, CRY1, GZMM, SEC16A, POLG2, GPM6B, ENDOD1, PCBD1, MRPL3, IL6ST, LOC128125822, UBB, S100A7, BUD23, UQCRQ, ZNF207, SEC24B, ARPC1B, HNRNPAB, NAA15, C2CD5,
USO1, CD164, KLF5, ISG20L2, SRP72, CAPN7, EZH2, ATP6AP2, RPS27A, NDUFA1, DIMT1, REST, ABCG1, ENDOG, RPS26, XPO7, LY6D, SETBP1, SUZ12, PPARGC1A, CD96, DDX46, ATP5MC3, SECISBP2L, AKAP11,
RALB, IRX4, DKK1, RBM28, PTPN12, CH25H, CTSW, LAMTOR5, CXCL8, CLOCK, SNRPE, CTR9, SF3A1, CCL19, DHRS11, PHLDA2, LBR, GZMA, PTP4A2, H3-3A, CHMP2B, EIF3A, RPL11, OXA1L, VCP,
FBXO7, MKNK2, DSC3, MCL1, ASH2L, AHCYL1, CXCL5, LAMC1, CHRNB1, ATG14, SREBF1, PHB2, PALM2AKAP2, MIS12, PPA1, GRAMD2B, EXD2, SYNJ2BP, CYTL1, FIS1, ABLIM1, ECPAS, MAPKAPK2, ELL2, TUBGCP5,
PRDM4, LAMB3, ASAP1, CD320, ERLIN1, SREK1, PISD, CASP6, LGALS7B, APOO, HOXA10, VOPP1, ECD, NDUFB3, CORO1C, SLC31A2, PAXBP1, GLRB, SERPINE2, COX6C, KLF10, MTDH, KANSL1, CKS2, GSK3B,
RPS29, MAPK6, BCAS3, PPM1D, LIN7C, CTPS1, RPS8, IQGAP2, RMDN1, CPVL, PTGDS, EOGT, GABPA, TFG, LAMP2, LPGAT1, MAPK1IP1L, AKR1B10, TIGAR, ATP6V1A, PAQR3, RPP38, DAAM1, DCLRE1C, NPR2,
CHMP7, DLGAP3, MAGED1, COX7A2, GET1, SFPQ, ABCF3, SIX1, JAK1, SPAG9, CDC73, ALG6, TAF1D, KLHL21, ABCA5, COX6B1, TMED2, PIR, NT5C, POTEF, CALM1, ATP8B1, TACSTD2, ZFX, RASSF1,
ELF2, UBXN8, ZNF189, CCT3, SELE, RPL13A, RPS15A, CSNK1A1, SARAF, COBL, WAPL, SUB1, BBS4, POLR3G, PDLIM2, UPF3A, AHNAK2, FRS2, C1QB, RRM1, SON, UPF2, ISG20, RAB29, MAP4K4,
ELOA, EXOSC8, BAZ1A, PON2, GJB3, MRPL42, TMEM147, CENPS-CORT, TIMM17A, NSMAF, S100PBP, LYRM1, UBE2H, NR2F2, SEC11A, ZDHHC24, HOXA7, BTNL8, SF3B1, BNIP2, UBE2D3, TM2D1, RUSC1, UQCRC2, CCNA2,
DCTN6, ARF4, RNF14, HERC6, CAVIN1, GMFB, EIF1, BMS1, OSBPL8, PHACTR2, KLC1, KIF20A, DONSON, ARAP2, CXCR2, TIMM10B, MPPE1, TMX1, CHSY1, KDM3A, SRPX, INPP5F, CPT1B, SELENOT, LAPTM4B,
ARPC1A, MICAL1, MED24, G3BP1, UTP11, SERPINB4, DDIT4, CAV2, SH3BGRL3, NDEL1, P2RY2, SNX5, CAPN6, RPL18, PTPN20, CKAP5, NEFH, PHKA1, U2SURP, RBBP5, GALE, SLC75A1, C1GALT1C1, ACLY, RABGAP1L,
MRPL23, TMEM131, PSMB7, TMEM106B, MSX1, TMEM14A, RBBP6, RNF11, DNAAF2, NDUFC1, NSA2, ADCY7, PTPN13, SH3BP4, CRTAP, H3-3B, BACE2, EDNRB, PRKCZ, B2M, F2R, RPS27, CDKN1C, FRAT2, PI3,
TDRD7, CALML4, IGF2R, PRP4K, SPATA20, MTIF2, COL4A2, MYO5C, PPP1CA, DCTD, ATP5MJ, POLR2B, AP2S1, CANX, CAB39, NUP205, MTUS1, PROCR, SIRPG, CAPZA1, MISP, ZFYVE16, GNG12, CTSB, RANBP9,
DCLRE1A, XPO6, HNRNPM, KRT15, HP1BP3, RPLP0, RPS13, PSMD12, MLANA, ANKFY1, DDX52, ANKLE2, USP33, PMPCA, SNX4, POLA1, NMD3, TNFAIP3, HNRNPD, ZC3H11B, PTER, SMARCA5, CIRBP, SEPTIN8, SOD1
